Organism: Mus musculus
Source: Enrichr library HDSigDB Mouse 2021
Set type: gene signatures collected for Huntington's disease research
Resource: https://www.hdinhd.org/

Genes (35):
- Oxld1 (oxidoreductase like domain containing 1)
- Crebzf (CREB/ATF bZIP transcription factor)
- Rgs19 (regulator of G-protein signaling 19)
- Nagk (N-acetylglucosamine kinase)
- Sdr42e1 (short chain dehydrogenase/reductase family 42E, member 1)
- Antkmt (adenine nucleotide translocase lysine methyltransferase)
- Memo1 (mediator of cell motility 1)
- Fkbp1b (FK506 binding protein 1b)
- Mrpl39 (mitochondrial ribosomal protein L39)
- Cks1b (CDC28 protein kinase 1b)
- Sdhaf1 (succinate dehydrogenase complex assembly factor 1)
- Msrb2 (methionine sulfoxide reductase B2)
- Ebpl (emopamil binding protein-like)
- Pcdhb18 (protocadherin beta 18)
- Cntn6 (contactin 6)
- Pcbd2 (pterin 4 alpha carbinolamine dehydratase/dimerization cofactor of hepatocyte nuclear factor 1 alpha (TCF1) 2)
- Cdkl2 (cyclin dependent kinase like 2)
- Tnnt2 (troponin T2, cardiac)
- Ccnl1 (cyclin L1)
- Atad2b (ATPase family, AAA domain containing 2B)
- Asl (argininosuccinate lyase)
- Sin3b (transcriptional regulator, SIN3B (yeast))
- Lage3 (L antigen family, member 3)
- Tmem245 (transmembrane protein 245)
- Mad2l1 (MAD2 mitotic arrest deficient-like 1)
- Cwc27 (CWC27 spliceosome-associated protein)
- Lsm1 (LSM1 homolog, mRNA degradation associated)
- Mkrn1 (makorin, ring finger protein, 1)
- Tceal3 (transcription elongation factor A (SII)-like 3)
- Tceal5 (transcription elongation factor A (SII)-like 5)
- Pigx (phosphatidylinositol glycan anchor biosynthesis, class X)
- Zswim7 (zinc finger SWIM-type containing 7)
- B9d1 (B9 protein domain 1)
- Dpysl4 (dihydropyrimidinase-like 4)
- Arl6ip4 (ADP-ribosylation factor-like 6 interacting protein 4)

Gene list: Genes Up-Regulated In Expression In Striatum From 6 Wk R6/2 HD Mice GSE1980
Study: GSE1980
